K562 AR-42 10NM 24H
Homo sapiens, Enrichr library Sciplex Drug Perturbation Signatures 2025

Set type: genes differentially expressed after treatment with a drug or compound
Resource: https://jaspar.elixir.no/

Up-regulated or higher (500):
KIAA1328, WRN, RC3H2, MSN, FAM184A, ZMPSTE24, SEC61G, MAP1B, RERE, CLASP1, USP54, CTR9, STRBP, HADHA, RARS2, SEC31A, RARS1, ACER3, RPL8, SLC45A4, ORAI2, RDH10, CTSD, H2BC8, HSP90B1,
KHSRP, HNRNPD, RAB6A, TRUB2, SYNJ2, ARHGEF12, CFLAR, GOLM2, MYCBP2, TPM3, UBR3, FNBP1, MTDH, TAF3, USO1, HSP90AA1, AKIRIN1, NAV1, RABGAP1, MGA, UBE2B, ADGRL1, PFKFB4, VMP1, TMX2,
TNFAIP8, PDSS2, TBC1D14, KATNAL1, PSMD13, JMY, OSBPL6, LPCAT2, SELENOI, LRRC4B, PPP3CA, PLEKHA5, TAX1BP1, GATA1, MYO3B, CYREN, BACH2, FOXK1, TMEM245, MUSK, PCYT1A, AP1S2, HERC2, RPL27, HNRNPLL,
SLC10A7, SLC9A1, WIPF2, PPP1R9B, SMAD5, MYLIP, CSTPP1, VRK1, KIF5B, FYCO1, HPS5, SLC2A3, MAML3, RAD51B, RPS6KA3, SOS1, PRKN, RTN3, DYM, SKAP2, RPS9, TAGLN2, TPI1, RPS8, CSNK1G3,
IGFBP4, LARP1, SBF2, TSPAN5, BICD1, PTPN1, JPT1, LIMA1, QKI, DNAJC1, LOC112694756, MOB1B, RPS17, RPL15, CHST11, MYO1F, INVS, STIM2, TLK2, NAP1L1, RPL12, SETX, TP53BP1, PRKCB, TMEM108,
VWDE, TNFRSF1B, SRGAP2, GBE1, SH3BGRL3, CHCHD2, HBE1, KLHL22, SLC38A10, GTF2IRD1, MFSD12, HAT1, HBG1, THSD4, MAP2K1, CDKAL1, IL10RB, TRPS1, MPG, SLC44A5, IRF2, MICAL3, PNPT1, RBM33, SUMF1,
NUCB1, HOOK3, SMIM8, ARID4B, FTO, MLXIPL, AGO1, TMCO1, YEATS2, GALNT6, HLA-E, CPED1, WASF2, SIRAL2, ICAM1, MTPN, ANKIB1, HACD3, TRPC1, MLEC, EEF2, TMED9, GATA2, TXN2, GIGYF2,
MAGI3, CD44, ESYT2, VWA8, MRTFA, CCNC, SQSTM1, ZER1, CLSTN1, GALNT12, TFRC, SERP1, NMU, RNF138, CREB3L2, AKNA, SCAF11, MYO1D, TMSB4X, USP15, PDCD6IP, EXOC4, GMPR, RPL18, KCNC3,
MARK3, POU2F1, RPS21, EIF4G3, GAD1, PHF21A, TCAF1, GABRG3, PICALM, KIAA1958, MIB1, HUWE1, HERC4, TMOD3, KRT18, CAPZA2, UBR2, KIF20B, UBE2G2, RPL28, RPS6, GCLM, RREB1, RBMX, ALDH1A2,
CUL3, RPL34, TGFBRAP1, SERBP1, TENT4B, NHSL3, RYBP, DIS3L2, RPLP2, SCG3, MAX, UBC, RAPGEF2, LCLAT1, FNBP1L, CLYBL, CCNI, RHAG, CCM2, BLVRB, SLC2A13, TBL1XR1, PDE8A, LYPLAL1, MAP3K7,
STX17, FAM13A, SFTPA2, RPL32, COPA, SEPTIN6, NAA15, SERPINA2, PTGES3, ASXL2, OSBPL8, CAPZA1, DST, RPS16, ZFAND3, PARD3, VPS72, MAN1A1, CAMKMT, TTBK2, RPL11, EIF3H, UGGT1, MAP7D1, LAPTM4B,
KMT2E, DHX37, EVI5, PPARGC1B, SLC25A37, YIF1B, TMEM135, SPATS2, SND1, UBL4A, ZNF146, ADAMTS14, CENPF, DNM1, ERC2, CEP152, MRPL13, LTBP1, ZNF292, MGAT5, TUBB, ALPK1, EP400, EZH1, SSR3,
STIL, TIMP1, RPS14, LMTK2, CPEB4, ST3GAL1, TRPC4AP, RPLP1, HDAC8, RPL37A, ERO1B, LYZ, SGTB, ZKSCAN1, GOLGA3, ST6GAL1, ADGRB3, PDZD8, KTN1, RRP1B, CYRIB, BCAS3, COL1A1, RACK1, MANBA,
STEAP1B, AHI1, LCOR, MEF2A, DIAPH1, RENBP, PTK7, UCK2, NPAS1, PPP1R12A, TLN1, MORF4L1, UBR4, ZNF367, CD52, RERG, RPL23, HIC2, KDM5B, ABCC5, PPM1A, HYOU1, BOD1L1, OLA1, RFX7,
RO60, SLC22A23, NECTIN2, KDM7A, RABEP2, EIPR1, ABHD2, KDM6A, SHPRH, ZFP36L1, RPS6KC1, SLC2A1, MARCHF3, PIEZO1, TASP1, CHD6, KAZN, TOMM20, SNAPC3, NOSTRIN, JARID2, RUNX1, CLNS1A, RAB11FIP1, H2AC6,
ITPR1, LRIF1, LTBP4, DMD, ACD, ARG2, GSPT1, ANXA1, RPS3, RPS6KA5, METAP2, FOXO3, BMP2K, FARS2, HDAC4, HMBS, TM2D1, TCF25, KCNK1, HBG2, RTN4IP1, VPS41, CLIP2, EMC3, FLNA,
EFCAB14, EXT2, LRBA, NAE1, CHD7, RAB3GAP2, ABL2, VPS53, MAP4K4, ZBTB20, UBAC1, ELL2, ADGRE2, STRN, ZNF138, FTL, RPS5, GLS2, RABGAP1L, ADAR, RPL39, USP49, NDE1, MFGE8, ARL6IP1,
RPAP3, RBSN, ACSM3, U2SURP, STXBP5, TUG1, WDFY3, TMBIM6, NES, PABPC1, PPP1R16B, EPB41, TRAPPC9, FN1, LEPROT, CHEK2, CLCN3, FAM178B, HM13, RHCE, DNAJC6, BHLHE40, CCDC91, OTUD5, GDF15,
MTA2, RPL3, LMNA, STT3B, SERTAD2, CDK5RAP1, BRIP1, LIMS1, NBAS, LYL1, SPAG9, AMOTL1, VPS8, KRT8, PKM, KIF14, AHCYL1, RELN, RPTOR, RAI14, BSG, RPS13, EML2, KIFC3, HBA1,
GALNT1, GOLGA4, RPL13A, COG5, PMS1, CD2AP, GMDS, RTN4, TRAP1, NME7, P4HB, PDIA3, VIM, PIK3CB, HIP1, PIK3C2A, CALR, GFPT1, SLC37A3, ZNF609, ADAMTSL4, HS3ST3A1, NUDT3, GTF3A, EIF3B

Down-regulated or lower (498):
AAK1, AARS1, ABCA7, ABCC4, ABL1, ACACA, ACLY, ACSS2, ACTG1, ACTN4, ADAMTS3, ADD3, ADGRV1, AFDN, AFF1, AIG1, AK1, AKAP11, AKAP8L, ANAPC16, ANK1, ANKFY1, ANKLE2, ANKRD10, ANKRD13C,
ANKRD17, ANTXR2, ARFGEF2, ARHGAP24, ARID1A, ARID2, ARIH1, ARL15, ARTN, ASH1L, ATAD2, ATAD2B, ATAD3A, ATAD5, ATF7IP2, ATP5MC3, ATXN2, AVL9, BAZ1B, BAZ2B, BCAT1, BCL2L13, BCL7B, BCR, BLTP1,
BLTP3A, BMPR1A, BPTF, BRAF, BRCA1, BTAF1, CAB39, CANX, CARS1, CBFA2T3, CBL, CD55, CDC42, CDC42SE2, CDC5L, CDH12, CELF1, CELF2, CENPP, CEP135, CEP170, CEP192, CEP295, CEP350, CEP85L,
CERT1, CFAP161, CFH, CHD9, CLASP2, CLIC1, CLIP1, CLPTM1, CLSPN, CMTM4, CNOT1, COMMD10, COP1, COX5B, CREBBP, CSE1L, CSNK2A2, CTCF, CTNNA1, CTPS1, CUL1, CUX1, CYBA, DARS1, DCAF10,
DCHS2, DCP1A, DDX17, DDX42, DEAF1, DENND1B, DENND5A, DGCR2, DHX15, DIP2B, DMTF1, DNM2, DOCK11, DOCK8, DPY19L4, DSG2, DTL, DYNC1I2, DYRK1A, ECPAS, EEA1, EEF1D, EIF2B3, EIF3I, EIF3J,
EIF3M, EIF4G1, ELOF1, ELOVL5, ELP6, ENO1, EP300, ESRRA, EXOC6, F2RL3, FAF1, FAM117A, FAM120A, FAM13B, FAM193A, FANCD2, FARSA, FASTKD1, FBH1, FBXL5, FBXO28, FBXO42, FBXO46, FDPS, FNDC3A,
FOXJ3, FOXK2, FXYD5, G3BP1, GALNT11, GALNT2, GALNT5, GAN, GDNF, GEMIN5, GGA2, GLYR1, GMPS, GNAQ, GNB1, GNPDA1, GRB10, GTF2I, HDGF, HECTD4, HERC1, HMGCS1, HNRNPU, HP1BP3, HS2ST1,
HSPD1, IGF2BP1, IGF2BP2, ILF3, ILRUN, IMMP1L, IMMP2L, INO80D, INTS10, INTS6L, INTS7, IQCB1, JMJD1C, KANSL1, KANSL3, KCNQ5, KDM1A, KDM4C, KIF21A, KIF2A, KLHDC10, KMT2A, KNTC1, KRIT1, LARP4B,
LASP1, LATS1, LDLR, LETM1, LIMD1, LIN28B, LRCH1, LRIG1, LRRC8B, LRSAM1, MACF1, MACROD1, MAML2, MAP3K20, MAP3K5, MAPK1IP1L, MAPK6, MARF1, MAST2, MBNL1, MBTPS2, MCPH1, MDM4, MEIS2, METTL8,
MFSD11, MLLT10, MLXIP, MMS22L, MND1, MOB3A, MPHOSPH9, MRPS27, MRTFB, MSH3, MTHFD1L, MTHFR, MTX2, MVD, MYO16, MYO18B, MYO9B, MYT1, NAA25, NACA, NAP1L4, NARS2, NCAM2, NCAPG2, NCOA3,
NCOR1, NDRG1, NETO2, NFAT5, NFATC2IP, NFATC3, NFE2L2, NFIA, NFIX, NFX1, NGLY1, NKTR, NLK, NOL9, NPC1, NR3C1, NRDC, NSD1, NSUN2, NUP160, NUP205, NUP210, NUP50, NUP58, NUP93,
ODF2, OGDH, OIP5, OPA3, PACS1, PANK2, PARVB, PCDH9, PCM1, PCSK7, PDE3B, PDE4D, PDLIM5, PEX14, PFKFB3, PHACTR4, PHC3, PHF20L1, PHTF2, PI4KB, PIAS1, PIP5K1B, PITPNA, PKIB, PKN2,
PKNOX1, PLCL1, PLD3, POLA1, POM121C, PPIL2, PPM1G, PPP2R2D, PPP2R5E, PPP4R3A, PPP6R2, PRC1, PRDM10, PRIM2, PRKAR1B, PRKCI, PRKDC, PRKRIP1, PRMT9, PRP4K, PRPF40A, PSMD1, PSME4, PTBP2, PTH2R,
PTPN2, PTPN7, PTPRR, PTS, PUM2, R3HDM1, RAB10, RAB3GAP1, RANBP9, RBBP4, RBL1, RBM12B, RBM15, RBM39, RBM6, RCC1L, RDX, REEP3, RHOT1, RNF111, RNF38, RNF41, RPL37, RSBN1L, RTF1,
RTL10, RUFY1, SAE1, SAFB, SASH1, SCAF4, SCD, SCMH1, SCN9A, SEMA3A, SEPTIN11, SEPTIN9, SET, SGMS1, SH2B3, SIK3, SIPA1L1, SKA2, SLAIN2, SLC1A5, SLC20A2, SLC25A1, SLC25A13, SLC25A21, SLC35E2B,
SLC39A10, SLC7A11, SLF2, SLTM, SMARCC1, SMIM44, SMURF1, SMYD3, SNAP29, SNX6, SON, SOX6, SP3, SPAST, SPATS2L, SPIDR, SPIRE1, SRPK2, SRRM2, SRSF4, SSBP2, SSBP3, SSBP4, SSR1, STAG2,
STAT3, STK24, STRN3, SUGP2, SUPT16H, SUPT3H, TAB2, TAC4, TAF15, TAOK1, TAOK3, TASOR, TBC1D5, TES, TFCP2, TFPI, TFR2, TGFBR1, THAP4, TIAM2, TIMM17A, TLK1, TM7SF3, TMEM117, TMEM63B,
TMEM87A, TMPO, TNPO2, TNRC18, TOP3A, TPGS2, TPR, TPST2, TPX2, TRAPPC8, TRIM28, TRIM33, TRIM37, TRNT1, TRPM7, TTC17, TTI1, TYK2, TYW1, UBA2, UBA6, UBAP2, UBE2D2, UBE2L3, UBE2Z,
UBE3A, UBE3C, UBE4B, UBN2, UIMC1, UNC13D, USP1, USP12, USP22, USP25, USP32, USP7, UTP20, VAC14, VCL, VEPH1, VSIG2, VTI1A, WDR20, WDR33, WDR43, WDR45, XPO4, XPO7, XRCC4,
XRCC5, YARS1, YES1, YLPM1, YME1L1, YY1AP1, ZBTB11, ZC3HC1, ZCCHC10, ZCCHC7, ZDHHC14, ZEB2, ZFPM2, ZFX, ZFYVE28, ZMYND8, ZNF33A, ZNF407, ZNF429, ZNF644, ZNF800, ZNF804A, ZNRF3
